Set: SEC24D
Organism: Homo sapiens
Source: Harmonizome dataset CM4AI KOLF21J CRISPRi Gene Perturbation Atlas
Set type: gene perturbation
Association: gene-gene perturbation associations by differential expression of gene A following perturbation of gene B
Measurement: gene expression by RNA-seq
SEC24 family member D. The protein encoded by this gene is a member of the SEC24 subfamily of the SEC23/SEC24 family, which is involved in vesicle trafficking. The encoded protein has similarity to yeast Sec24p component of COPII. COPII is the coat protein complex responsible for vesicle budding from the ER. This gene product is implicated in the shaping of the vesicle, and also in cargo selection and concentration. [provided by RefSeq, Jul 2008] (NCBI Entrez Gene Database, 9871)

Increased expression (260):
NAPSA, IL5RA, MRPL53, FFAR4, KCNJ9, PAX7, C6orf58, ADH1C, NEU4, GIMAP8, ADGB, GCKR, TM4SF20, HES3, UCN, CDH5, MS4A4A, IGFL3, GNLY, CELF6, CYP2E1, PRELP, MAGEA1, ADRB2, MILR1,
ADAMTSL5, GNAT3, TDRD6, PODN, RBP4, GHRH, LPO, AOC1, CEACAM20, TRAF3IP3, TAS2R43, GREM1, TGM6, TGM4, IL23R, RNASE6, TDRD9, KCNE1, GNRH2, LGALS2, AIRE, CPLX4, GYS2, AIPL1, PROB1,
GAD1, LHX1, ADRA1B, SOX7, OR56B2, FMO1, OR6F1, TFF2, MYPN, GRAP, ZNF441, SPATA31G1, ZNF705D, MS4A5, CSF3, DYNAP, VN1R1, ALDOB, ADAMTSL4-AS2, KIF1C-AS1, NOTCH2NLB, MAJIN, GARIN6, GARIN1A, DIPK1C,
STING1, IRAG2, ERBIN, BORCS6, IL16, ABCB11, LGSN, OR2AT4, FCGR2A, VIT, MTNR1B, PCDHA2, OR2A1, TBX22, ZNF99, P2RY6, FABP9, GPR75, TMCO2, ADGRG1, FRK, PABPC1L2A, ALG10B, CLEC17A, BARX2,
MS4A13, GSC, CDKN2A, C1QL4, ZAN, TFEC, CD6, ERMN, VAX2, KRT3, LRRC46, KCNK9, ANKRD53, LRRC15, GAGE10, APLNR, BTNL9, NT5DC4, MBOAT4, LHX2, PHOSPHO1, UBXN10, GPR68, DCAF12L2, NPFFR1,
BMX, DMRT1, AGAP2, C11orf91, ARR3, P2RX1, CDH10, CLEC4D, P2RX2, MAMLD1, HCLS1, MUCL1, CHI3L1, HELT, NPBWR1, SPATA3, PKHD1L1, CTAGE4, TEX12, ANKRD63, KLHL41, SLC7A9, MKRN3, WFDC1, RAB40AL,
PPP1R14C, ADGRF5, FGF16, PATE1, ACSM4, BTG4, TMIGD2, SUN5, ACKR2, CHRM4, MB, SLC7A4, DCSTAMP, ONECUT3, POTEE, DRC1, LRRC74B, LIMS3, AGBL4, PRSS38, OR14A16, TMPRSS12, HSF4, KRT15, TEX36,
NLRP14, KCNA7, TSKS, DMRTC2, IGSF23, MDP1, TPR, HOMER3, ZNF552, RFK, FHIP1A, TACR3, PARP11, SMYD2, CNOT6L, UBE2T, NDEL1, NEO1, RNH1, FBXO4, TEKTIP1, LYG2, SOWAHD, ZNF404, JHY,
CLCF1, BCL2L10, ECEL1, NAPEPLD, ACBD5, ZNF281, ZNF234, OGDH, AARS2, FSHR, APOBEC3G, PCDH20, CCNA2, RNF168, NTS, MET, MAP3K4-AS1, PRMT9, SIL1, ITIH2, BLOC1S2, VTCN1, DNAJB6, SCFD1, SCAMP1,
MRPS28, ZNF619, ZNG1E, FTCDNL1, EPC1, RNF135, ACAD11, ZFP64, PFDN4, TAPT1, ZSCAN26, TAF3, ZFHX2, ABCB5, NCR3LG1, GRAMD2A, PNPLA6, C15orf40, IFNAR1, FOXP4, TMPRSS9, COL9A1, CRYBG2, GOLGA8B, B4GALT1,
HPN, BROX, SLC25A53, ZNF133, NKIRAS1, OOEP, HS3ST4, GCSH, ITFG1, MOB1B

Decreased expression (124):
- VCX (variable charge X-linked)
- LOC390937
- SCRG1 (stimulator of chondrogenesis 1)
- PDCL2 (phosducin like 2)
- CCR6 (C-C motif chemokine receptor 6)
- CATSPERT (catsper channel auxiliary subunit tau)
- DNAI2 (dynein axonemal intermediate chain 2)
- CNTFR (ciliary neurotrophic factor receptor)
- GABRB1 (gamma-aminobutyric acid type A receptor subunit beta1)
- MYO18B (myosin XVIIIB)
- OR2B6 (olfactory receptor family 2 subfamily B member 6)
- DUSP15 (dual specificity phosphatase 15)
- TMEM150B (transmembrane protein 150B)
- RNF39 (ring finger protein 39)
- TRAF1 (TNF receptor associated factor 1)
- OR6A2 (olfactory receptor family 6 subfamily A member 2)
- CD164L2 (CD164 molecule like 2)
- ZNF180 (zinc finger protein 180)
- C10orf90 (chromosome 10 open reading frame 90)
- ZNF230 (zinc finger protein 230)
- RNF222 (ring finger protein 222)
- RSPO3 (R-spondin 3)
- RAD51AP2 (RAD51 associated protein 2)
- OLFML1 (olfactomedin like 1)
- PHOX2A (paired like homeobox 2A)
- TMOD4 (tropomodulin 4)
- ATOSB (atos homolog B)
- CA9 (carbonic anhydrase 9)
- MINDY4B (MINDY family member 4B)
- GFY (golgi associated olfactory signaling regulator)
- KLHDC8A (kelch domain containing 8A)
- SMIM43 (small integral membrane protein 43)
- REP15 (RAB15 effector protein)
- PNMA6F (PNMA family member 6F)
- COL17A1 (collagen type XVII alpha 1 chain)
- MEIS1 (Meis homeobox 1)
- TMEM139 (transmembrane protein 139)
- PAPOLB (poly(A) polymerase beta)
- SLC47A1 (solute carrier family 47 member 1)
- ADRA2A (adrenoceptor alpha 2A)
- SEC24D (SEC24 homolog D, COPII component)
- CNGA4 (cyclic nucleotide gated channel subunit alpha 4)
- FBXO32 (F-box protein 32)
- CFAP92 (cilia and flagella associated protein 92 (putative))
- AGPAT1 (1-acylglycerol-3-phosphate O-acyltransferase 1)
- GTF2IRD2 (GTF2I repeat domain containing 2)
- LRRC37A (leucine rich repeat containing 37A)
- RSRP1 (arginine and serine rich protein 1)
- MIGA2 (mitoguardin 2)
- SLC26A8 (solute carrier family 26 member 8)
- YBX3 (Y-box binding protein 3)
- GPR171 (G protein-coupled receptor 171)
- HNRNPA1L2 (heterogeneous nuclear ribonucleoprotein A1 like 2)
- USP8 (ubiquitin specific peptidase 8)
- MPLKIP (M-phase specific PLK1 interacting protein)
- AMOT (angiomotin)
- IP6K1 (inositol hexakisphosphate kinase 1)
- C9orf78 (chromosome 9 open reading frame 78)
- MED16 (mediator complex subunit 16)
- BRD8 (bromodomain containing 8)
- RIMKLA (ribosomal modification protein rimK like family member A)
- SETD7 (SET domain containing 7, histone lysine methyltransferase)
- CSRNP3 (cysteine and serine rich nuclear protein 3)
- PDCL3 (phosducin like 3)
- TP73 (tumor protein p73)
- HSPA12A (heat shock protein family A (Hsp70) member 12A)
- CP (ceruloplasmin)
- MATN1 (matrilin 1)
- VRTN (vertebrae development associated)
- COX5A (cytochrome c oxidase subunit 5A)
- AURKC (aurora kinase C)
- FGF20 (fibroblast growth factor 20)
- RUNX3 (RUNX family transcription factor 3)
- SLC14A1 (solute carrier family 14 member 1 (Kidd blood group))
- PCDHGB6 (protocadherin gamma subfamily B, 6)
- ARMCX2 (armadillo repeat containing X-linked 2)
- CDC42SE1 (CDC42 small effector 1)
- TMC3 (transmembrane channel like 3)
- NELFCD (negative elongation factor complex member C/D)
- SIAH2 (siah E3 ubiquitin protein ligase 2)
- CUL4A (cullin 4A)
- PTAFR (platelet activating factor receptor)
- NOP16 (NOP16 nucleolar protein)
- NFRKB (nuclear factor related to kappaB binding protein)
- NRARP (NOTCH regulated ankyrin repeat protein)
- HHAT (hedgehog acyltransferase)
- SLC49A3 (solute carrier family 49 member 3)
- HNRNPA1 (heterogeneous nuclear ribonucleoprotein A1)
- ANKS6 (ankyrin repeat and sterile alpha motif domain containing 6)
- NIF3L1 (NGG1 interacting factor 3 like 1)
- CHST11 (carbohydrate sulfotransferase 11)
- MYT1 (myelin transcription factor 1)
- TPD52L1 (TPD52 like 1)
- POMGNT1 (protein O-linked mannose N-acetylglucosaminyltransferase 1 (beta 1,2-))
- ZNF664-RFLNA (ZNF664-RFLNA readthrough)
- OGFOD2 (2-oxoglutarate and iron dependent oxygenase domain containing 2)
- PGF (placental growth factor)
- PRPF19 (pre-mRNA processing factor 19)
- EIF4EBP2 (eukaryotic translation initiation factor 4E binding protein 2)
- HMGB3 (high mobility group box 3)
- EXD3 (exonuclease 3'-5' domain containing 3)
- ERCC5 (ERCC excision repair 5, endonuclease)
- IFIT1 (interferon induced protein with tetratricopeptide repeats 1)
- NDUFA13 (NADH:ubiquinone oxidoreductase subunit A13)
- KCNH2 (potassium voltage-gated channel subfamily H member 2)
- PDGFRL (platelet derived growth factor receptor like)
- KIAA0930 (KIAA0930)
- H2BC5 (H2B clustered histone 5)
- PPIL2 (peptidylprolyl isomerase like 2)
- RPL13 (ribosomal protein L13)
- ASB18 (ankyrin repeat and SOCS box containing 18)
- HID1 (HID1 domain containing)
- NEK4 (NIMA related kinase 4)
- BAG5 (BAG cochaperone 5)
- HPGD (15-hydroxyprostaglandin dehydrogenase)
- GRPEL1 (GrpE like 1, mitochondrial)
- PEX13 (peroxisomal biogenesis factor 13)
- CBY1 (chibby 1, beta catenin antagonist)
- RNF31 (ring finger protein 31)
- CYP46A1 (cytochrome P450 family 46 subfamily A member 1)
- ZSWIM7 (zinc finger SWIM-type containing 7)
- FANCE (FA complementation group E)
- KHDRBS1 (KH RNA binding domain containing, signal transduction associated 1)
- SAP30BP (SAP30 binding protein)
